Organism: Homo sapiens
Source: Enrichr library L1000 Kinase and GPCR Perturbations
Set type: genes differentially expressed after knockdown, knockout, mutation or overexpression of the named gene
Resource: https://clue.io/

Up-regulated or higher (300):
ADAM18, ADAM22, ADAM3A, ADAMTS7, ADGRB3, ADRA1D, ADRB1, AFDN-DT, AKT2, ALMS1, ANKRD53, ARAP3, ARHGEF38, ARR3, AVPR1A, B3GALT5, BFSP1, BMP10, BRSK2, BTN3A1, C2CD3, CACNA1F, CACNA2D1, CCNK, CCR3,
CCT8L2, CDADC1, CDH9, CDKL1, CEACAM21, CEACAM3, CEP162, CERNA1, CHRNB3, CLSPN, CNTN5, COL13A1, COQ8B, CRB1, CRX, CRYBA2, CYP2A7P1, CYP2R1, DBF4B, DCAF13, DCLK2, DCUN1D2, DGCR6L, DIAPH2-AS1, DISC1,
DKFZP547G183, DLD, DLGAP2, DNAJC28, DOK3, DTX3, EFNB1, ELOA2, ELP6, EMILIN2, EMX1, EPM2A, ESRRB, ETV2, EXOC7, FAM13C, FAM182B, FAM186A, FAM215A, FER1L4, FETUB, FGF14, FLJ11292, FLJ20712, FLJ21369,
FN3K, FOXC2, FRMD4B, GABRR1, GALNT8, GBX2, GCNT4, GHSR, GLI2, GLOD4, GM2A, GNAT2, GNGT1, GNL3L, GOLGA8G, GP2, GPR32, GPR39, GPR85, GRIA4, GRID2, GRIK2, H1-4, H1-5, H2AC4,
H2BC14, H4C7, HCN4, HCRTR2, HES2, HFE, HIF1AN, HLA-DRB4, HOXA2, HOXB8, HOXD12, HPSE2, HR44, HRH4, HS3ST3B1, HTR7, IKZF3, IL17A, IMPG1, IQSEC2, ITGB1, JAK3, KCNH6, KCNJ13, KCNJ14,
KCNMB2, KHDRBS2, KIAA0040, KIAA0319, KIAA1654, KIR2DL1, KLHL1, KLHL35, KRT35, KRTAP4-7, KRTAP9-9, L3MBTL1, LAP3, LATS1, LCOR, LDB1, LILRP2, LINC00574, LINC01587, LINC02249, LLPH, LOC100287483, LOC100287590, LOC100294145, LOC202181,
LOC57399, LOC644450, LOC647070, LONRF3, LRP2BP, MAP4K2, MGAT4C, MGAT5, MIP, MIR622, MORC1, MPIG6B, MSI1, MTRF1L, MUSK, MYCNOS, MYH13, MYO7B, MYT1, MYT1L, NAG18, NDST3, NOL10, NOP16, NOX3,
NPAT, NPVF, NR2E3, NR5A1, NRL, OCM2, OPN1SW, OPRM1, OR10C1, OR10J1, OR11A1, OR1A2, OR2F1, OR2W1, OR7A17, P2RX6, PABPC1, PAPOLG, PAX3, PCDHA2, PCDHGA8, PCDHGC3, PEX19, PFKFB1, PKD1L1-AS1,
PLA2G2E, PLA2G2F, PLA2R1, PLAC1, PLEKHG3, PMS2P4, POFUT2, POU3F3, POU4F3, POU6F2, PPARA, PPFIA3, PPIG, PPP1R37, PPP4R2, PPY2P, PRDM11, PRICKLE3, PRKN, PRSS50, PSME1, PTK2, PUF60, PURG, RAB40A,
RAB9BP1, RAD52, RAP2A, RARA, RAVER2, RBM12, RIMS2, RPGRIP1, RPL19, RPL7, RPS2P45, RPS3A, RPSA, S1PR5, SARDH, SCN8A, SETD4, SHANK1, SHH, SIGLEC6, SIK2, SLC18A1, SLC26A1, SLC35F2, SNAPC5,
SNTB2, SNX13, SP3P, SPAM1, SPATA6L, SPICE1, SPIDR, SPR, SSTR2, STAMBPL1, STEEP1, SYDE1, TACR1, TAS2R10, TAS2R3, TBR1, TCP10L, TDRKH, TEX13A, TEX41, TIMM8A, TLL1, TMEM143, TNFSF14, TNNI3K,
TP53AIP1, TPT1, TRAF3, TRBV10-2, TREML2, TRPC7, TRPM1, TWNK, UBA52, USH1C, USH2A, USP49, VHL, VWA7, WNT3, ZBTB7A, ZC3H7B, ZFP37, ZNF154, ZNF202, ZNF221, ZNF407, ZNF518A, ZNF549, ZNRF4

Down-regulated or lower (300):
A4GALT, ABCB9, ACRV1, ACSBG2, ACTB, ADAM20, ADAM5, AGFG1, AIRE, AKIRIN2-AS1, ALX3, AMHR2, ANKRD34C, ARHGEF17, ARL2BP, ARL6IP4, ASMTL-AS1, ATP2B3, AVPR2, AZGP1P1, B3GAT3, BCKDK, BNIP1, BRD7P3, BTF3,
CABP2, CABP5, CACNA1I, CACNB1, CACNB2, CCDC134, CCL1, CCNT2, CD207, CD40LG, CD5, CD6, CDC14A, CDK7, CDKL2, CDS1, CETN1, CFAP410, CHRNE, CKAP5, CLCN1, CLTA, CNGB3, CPLX2, CPNE6,
CRHR1, CRYBA4, CT62, CYLC1, CYSLTR1, DAG1, DDI2, DDX18, DENR, DGCR5, DGKE, DMC1, DNAAF8, DNAI4, DNAJB12, DRICH1, DSTYK, EPB41L2, ESS2, FAIM2, FGF22, FGF23, FKRP, FLII, FNBP4,
FUT2, GABARAPL3, GDF11, GDF5, GFRA3, GGTLC2, GNG13, GOLGA6A, GP6, GPATCH3, GPR15, GPR75, GUCY1B2, H2BC13, HAX1, HECW1, HERC3, HEXA-AS1, HIF3A, HIPK3, HLCS, HMX1, HNF1B, HNF4G, HYDIN,
IFNA10, IGH, IGHA1, IGHG1, IKZF4, IL23A, IL5, ILRUN, JPH2, JPT2, KALRN, KCNA4, KCNC2, KCNH1, KCNJ5, KCNK15, KDM4D, KEL, KIAA0509, KIF5A, KLF8, KPNA5, KRT19, KRT19P2, KRT4,
KTN1, LDHC, LILRA1, LIM2, LINC00652, LOC100507164, LOC646934, LOC79999, LOC80054, LRRC31, LRRC36, LRRC75B, MAN1A2, MAP1A, MAP3K19, MAP3K9, MAPK8, MAPK8IP3, MASP1, MBD2, MBL1P, MCM3AP, MED6, MKLN1, MLLT10,
MNMIP1, MRC2, MRM1, MT4, MTMR12, MUC7, MYL6, MYOD1, NAA35, NAP1L4, NCBP1, NCOR2, NEURL1, NEUROD4, NF1, NFX1, NPHP1, NR2C1, NR6A1, NRXN3, NSUN7, OCLM, OGFOD2, OR52A1, OR7E24,
OSGIN2, OTUD7B, OXCT2, PAX4, PCDHB1, PDE7B, PDGFB, PDLIM1, PFKFB2, PFN1, PHEX, PIAS2, PIGO, PKNOX1, PLAAT2, PLCB2, PPEF2, PPP2R5E, PRDM1, PRDM9, PREX2, PRKAA2, PRKAR1B, PRPS1L1, PRR34,
PRY, PSG1, PSMD9, PTBP3, PTDSS2, PTPRJ, QSER1, RAB30, RAB6A, RAD54L2, RASGRF1, RBMS2, RCE1, RECQL5, RHO, RIF1, RIN3, RNF216, RNPEPL1, RPL23AP53, RPL3, RPL7A, RPLP1, RPS15, RPS19,
RPS24, RPS7, RSPH6A, RSRC2, RUBCN, RUNX2, S100A5, S1PR2, SACK1E, SBNO1, SCIN, SERBP1, SHBG, SLC22A14, SLC2A11, SLC35F5, SLC3A2, SLC49A3, SLC4A5, SLC8A1, SMAD4, SMPD1, SMR3A, SNRNP200, SNRPC,
SNX29, SOX2, SOX30, SSX3, ST8SIA2, STIM1, STRADA, STRN3, TAPBP, TAS2R13, TAS2R4, TAS2R7, TBX4, TEX12, TEX15, TIMP1, TLK2, TMCO1, TMLHE, TNFSF8, TNP1, TNPO3, TPPP, TRADD, TRBC2,
TRIM17, TRPC2, TRPV5, TSC22D2, TSHZ2, TSLIG2, TSPY1, TSSK1B, TTTY2, TUBGCP2, UBAP1, UBE2D4, ULK4, XYLB, YIF1B, ZFP2, ZMYM4, ZNF132, ZNF134, ZNF44, ZNF442, ZNF507, ZNF550, ZNF79, ZSCAN2

Set: TLK2 knockdown 96h PC3
